Organism: Homo sapiens
Source: Enrichr library LINCS L1000 Chem Pert Consensus Sigs
Set type: genes differentially expressed after treatment with a drug or compound
Resource: https://maayanlab.cloud/sigcom-lincs/#/Download

Up-regulated or higher (247):
ADGRA2, PLEKHO1, CLIC1, RIN2, SEC62, IGF2BP3, ACBD3, RARRES1, APOBEC3G, SLC4A1, CLEC7A, RTP4, DPP4, PXMP2, AMMECR1, COQ8A, CASP10, GIMAP6, AHR, ID4, C6, ZNF512B, MS4A6A, PLA2G4A, NRP1,
MS4A4A, SAMHD1, CHST2, PNMA8A, ADORA2B, CASP1, EPHB3, GREB1, GATA6, TCAF1, PHLDA1, NUCKS1, UBQLN2, ASPN, ACTG2, PLCL2, CAST, NELL2, SCAND1, C7, SPON2, GABRP, CD36, ALAS2, PEG3,
LANCL2, PLAT, CD93, ACSL1, CDC42, LRRC17, JAG1, PRPS2, PERP, PLXNB2, LAMP5, NSG1, ZNF586, CCL8, AKT3, CCND2, MAGEA6, MGP, NLRP3, DNM1L, PARP2, ENPEP, HEBP2, GSDMB, ZNF266,
ADO, IL10RA, RBM34, ZNF274, AOC3, ARMCX3, SFRP1, NUP85, ITGAM, ANO1, TESK1, ACTA2, TESC, SEC24D, BCHE, LGALS3, RESF1, NPY1R, PDGFC, TFCP2, ECM2, SRGN, MYLK, ADGRF5, KCNJ8,
MYRF, NID2, PLAU, ZNF467, IGF1, CEACAM1, COL10A1, DPYD, PODXL, DIPK1A, NID1, GMFG, CCR2, HLX, SDC1, TLR1, ITGB7, SHB, CKS1B, RAD23A, PITX1, UFC1, BEX3, LAP3, GIMAP4,
ACTN1, MAGEA3, NME3, C2CD5, ANGPT2, CISH, RNASE6, CALD1, ILF2, HOXA10, PTGER4, VCAN, SUV39H1, PTGER3, CXCL11, ERGIC2, S100A9, EPB42, IFI44, RBM23, BRD2, LXN, GALNT11, SNCAIP, PPARG,
LPAR6, SERPINF1, RPP38, LSM5, MEIS2, ARNT2, CXCL10, LY6E, SCML1, ISYNA1, THAP10, STEAP1, OGFOD3, CDC42EP3, EGFL6, ARHGEF3, XAF1, TFF1, ADIPOQ, ARG2, RBM47, TAOK3, GBP2, TMEM158, CAPN2,
TDO2, LYN, NR2F2, MEX3D, TGFB1I1, CLDN8, ARHGAP6, MECOM, PDE8B, MUC5B, TRIB2, DPM3, ZNF268, MAGEA12, PRKCA, FCGBP, PLEK2, LAMB1, EPS8, FSD1, MMP11, LRRFIP1, MX2, PRC1, STC1,
BBOX1, POSTN, COL3A1, IRF8, KCNN2, KLF6, DMD, KCNN4, MAF, CD86, ADH1B, TIMM9, PPOX, CD14, ALDH9A1, FCGR2A, F13A1, AHSP, MAP3K5, ANXA10, NT5E, RGS4, OLFM4, RGS5, EDNRA,
ZNF12, MAGEB2, CYTIP, HNMT, AHNAK, ZNF140, FCGR2C, IVNS1ABP, SNAI2, HBD, PLSCR3, MED23, TCF21, PLN, KCTD12, GUCY1A1, FILIP1L, AMIGO2, IGFBP5, NEK2, SEC23A, ENC1

Down-regulated or lower (249):
ABCA1, ACD, ACKR3, ACTA1, ACTC1, ADA2, ADK, AKR1B1, AKR1C1, AKR1C2, AKR1C3, ALDH1A1, AOPEP, APLP2, ASNS, ATF3, ATG3, ATP1A2, AUTS2, AXL, BAALC, BAG3, BASP1, BHLHE41, BIK,
BMP6, BNIP3, CACNA2D2, CADM1, CALCA, CALR, CASP2, CCNG2, CD69, CD79A, CD9, CDKN2A, CDV3, CEP70, CHIC2, CHP1, CIT, CLC, CLU, COL2A1, COMP, CPA3, CRLF1, CRYAB, CST3,
CST7, CXCL1, CXCL6, CYB5A, CYP24A1, DHCR24, DLX2, DNAJC6, DSP, DUSP2, EIF5, EIF5A, ELMO1, ELN, ELOVL5, EMP1, EMP2, ENOPH1, EPHA3, FAM107A, FBLN2, FBN2, FCER1A, FGFR1, FLG,
FOLR1, FST, FTH1, FUCA1, FZD5, FZD6, GABRE, GALNT7, GPC3, GPC4, GPNMB, GPRC5A, GPSM2, GPX3, GRN, HELLS, HLA-DQA1, HMOX1, HSPA2, HSPB8, HSPG2, IFI27, IFITM1, IFRD2, IGLL1,
IL32, IL33R, INPP5F, INSIG2, IRX5, ITGAV, ITPR3, JARID2, KAZN, KCNJ16, KHDRBS3, KLHDC2, KLK10, KLK11, LAMP1, LCK, LCN2, LOXL2, LRBA, LRIG1, MAP1LC3B, MBNL2, MCCC2, MCUR1, MEOX1,
MET, MICU2, MMP10, MRPS16, MTUS1, MYB, MYO1D, MYO5C, MZB1, NAT1, NAV2, NDRG4, NEBL, NIPAL3, NKX2-1, NNMT, NPC2, NPIPB3, NRCAM, NRIP3, ODC1, PDZD8, PEG10, PER1, PFKP,
PFN2, PGAM1, PILRB, PLEKHB1, PLPP3, PMM2, POLR2I, PON2, POU4F1, PPP1R3C, PRDX1, PRG2, PROS1, PRUNE2, PSMD14, PTBP3, PTGDS, PTGES, PTP4A2, PTPRCAP, PTPRZ1, PUF60, QKI, QPCT, RAB5B,
RGS13, RHOB, RNF103, RPIA, RPS4Y1, S100A14, S100B, SCD, SCNN1A, SCUBE2, SEL1L3, SEMA3B, SERPINB2, SFTPB, SFTPD, SIK1, SIX1, SLC16A6, SLC1A4, SLC26A3, SLC4A4, SLC7A1, SLC7A11, SMCO4, SNX24,
SNX7, SOD2, SORL1, SPCS3, SPEN, SPOCK1, SPRY2, SRC, SSBP2, ST18, STAU2, STC2, STK32B, STK39, STOM, STXBP1, SYBU, SYNE1, TBC1D31, TCIM, TCL1A, TGFA, TIMP2, TLK2, TMEM131,
TMOD3, TNC, TNNC1, TNS3, TOX, TPD52, TPSAB1, TPSB2, TRAM1, TSPAN13, TTC39A, TUBB2A, TUBB2B, TXNDC9, TYRP1, UBL3, UGP2, USP6NL, VAT1, YBX3, ZFAND5, ZHX2, ZIC1, ZNF423

Set: Penicillin
